CPC006 SW948 6H-BRD-K28100108-15.7
Homo sapiens, Enrichr library LINCS L1000 Chem Pert

Set type: genes differentially expressed after treatment with a drug or compound
Resource: https://clue.io/

Up-regulated or higher (35):
ANGEL2, APOE, ATN1, COL10A1, COL16A1, DYNC1LI2, HMBS, HSPA13, IFNA14, KCNK7, KDELR2, KNG1, KRT31, LAMP2, LETM1, LIN7A, MPP3, NPRL3, OPRPN, OR7C1, ORC1, PLPBP, PPFIBP2, PPIA, PRPF18,
PRR14, PUF60, RPA1, RREB1, SHTN1, TAPBPL, USP7, ZNF365, ZNF821, ZNF83

Down-regulated or lower (30):
- ABCF3 (ATP binding cassette subfamily F member 3)
- ABHD2 (abhydrolase domain containing 2, acylglycerol lipase)
- ADM (adrenomedullin)
- AP3S2 (adaptor related protein complex 3 subunit sigma 2)
- APMAP (adipocyte plasma membrane associated protein)
- BLNK (B cell linker)
- BLOC1S1 (biogenesis of lysosomal organelles complex 1 subunit 1)
- BMP2K (BMP2 inducible kinase)
- BNC2 (basonuclin zinc finger protein 2)
- BRF2 (BRF2 general transcription factor IIIB subunit)
- CCDC40 (coiled-coil domain 40 molecular ruler complex subunit)
- CDC14B (cell division cycle 14B)
- CDH11 (cadherin 11)
- CIB2 (calcium and integrin binding family member 2)
- CPNE3 (copine 3)
- CPNE6 (copine 6)
- CRB1 (crumbs cell polarity complex component 1)
- DSG2 (desmoglein 2)
- DYRK1B (dual specificity tyrosine phosphorylation regulated kinase 1B)
- ENPP1 (ectonucleotide pyrophosphatase/phosphodiesterase 1)
- ESRP2 (epithelial splicing regulatory protein 2)
- ESRRA (estrogen related receptor alpha)
- FZD9 (frizzled class receptor 9)
- GAS2 (growth arrest specific 2)
- GSTM2 (glutathione S-transferase mu 2)
- HFE (homeostatic iron regulator)
- HLA-DRA (major histocompatibility complex, class II, DR alpha)
- IARS2 (isoleucyl-tRNA synthetase 2, mitochondrial)
- PTGS1 (prostaglandin-endoperoxide synthase 1)
- TMEM230 (transmembrane protein 230)
